# CPC016 A375 6H-puromycin dihydrochloride-10.0

Organism: Homo sapiens
Source: Enrichr library LINCS L1000 Chem Pert
Set type: genes differentially expressed after treatment with a drug or compound
Resource: https://clue.io/

Up-regulated or higher (81):
- HNF4G (hepatocyte nuclear factor 4 gamma)
- FERRY3 (FERRY endosomal RAB5 effector complex subunit 3)
- CYP2J2 (cytochrome P450 family 2 subfamily J member 2)
- FNBP1 (formin binding protein 1)
- HEMK1 (HemK methyltransferase 1, mitochondrial release factors N(5)-glutamine)
- AP2S1 (adaptor related protein complex 2 subunit sigma 1)
- ELAC2 (elaC ribonuclease Z 2)
- GNAQ (G protein subunit alpha q)
- ADAM10 (ADAM metallopeptidase domain 10)
- MNAT1 (MNAT1 component of CDK activating kinase)
- SLC14A2 (solute carrier family 14 member 2)
- IGHM (immunoglobulin heavy constant mu)
- ARHGAP35 (Rho GTPase activating protein 35)
- TRIM13 (tripartite motif containing 13)
- FBXL12 (F-box and leucine rich repeat protein 12)
- CALM3 (calmodulin 3)
- PRCP (prolylcarboxypeptidase)
- MELK (maternal embryonic leucine zipper kinase)
- SYK (spleen associated tyrosine kinase)
- CTF1 (cardiotrophin 1)
- HSP90B1 (heat shock protein 90 beta family member 1)
- HSD17B11 (hydroxysteroid 17-beta dehydrogenase 11)
- ACTN1 (actinin alpha 1)
- UBE3B (ubiquitin protein ligase E3B)
- LIMCH1 (LIM and calponin homology domains 1)
- YJU2 (YJU2 splicing factor homolog)
- STIMATE (STIM activating enhancer)
- ARID5B (AT-rich interaction domain 5B)
- ADH5 (alcohol dehydrogenase 5 (class III), chi polypeptide)
- MPC2 (mitochondrial pyruvate carrier 2)
- ELAVL1 (ELAV like RNA binding protein 1)
- CORO1A (coronin 1A)
- NUDT21 (nudix hydrolase 21)
- NREP (neuronal regeneration related protein)
- BSPRY (B-box and SPRY domain containing)
- RHOV (ras homolog family member V)
- CCL25 (C-C motif chemokine ligand 25)
- CCND1 (cyclin D1)
- DTNA (dystrobrevin alpha)
- FAM234B (family with sequence similarity 234 member B)
- POLG2 (DNA polymerase gamma 2, accessory subunit)
- WASHC3 (WASH complex subunit 3)
- UBQLN2 (ubiquilin 2)
- CERS4 (ceramide synthase 4)
- GLRA3 (glycine receptor alpha 3)
- SNCA (synuclein alpha)
- CD40 (CD40 molecule)
- TCERG1 (transcription elongation regulator 1)
- ANXA4 (annexin A4)
- HEY1 (hes related family bHLH transcription factor with YRPW motif 1)
- KLC2 (kinesin light chain 2)
- DICER1 (dicer 1, ribonuclease III)
- APOE (apolipoprotein E)
- EDEM2 (ER degradation enhancing alpha-mannosidase like protein 2)
- HSPH1 (heat shock protein family H (Hsp110) member 1)
- SLC25A13 (solute carrier family 25 member 13)
- FSCN1 (fascin actin-bundling protein 1)
- FOXC2 (forkhead box C2)
- COQ8A (coenzyme Q8A)
- C5 (complement C5)
- RBM15B (RNA binding motif protein 15B)
- VWA7 (von Willebrand factor A domain containing 7)
- MPIG6B (megakaryocyte and platelet inhibitory receptor G6b)
- DSG2 (desmoglein 2)
- NUSAP1 (nucleolar and spindle associated protein 1)
- PTK2B (protein tyrosine kinase 2 beta)
- PAX8 (paired box 8)
- JPT2 (Jupiter microtubule associated homolog 2)
- CACNG5 (calcium voltage-gated channel auxiliary subunit gamma 5)
- ZNF586 (zinc finger protein 586)
- CEP83 (centrosomal protein 83)
- AURKA (aurora kinase A)
- UBE2C (ubiquitin conjugating enzyme E2 C)
- PHGDH (phosphoglycerate dehydrogenase)
- HAVCR1 (hepatitis A virus cellular receptor 1)
- EZH2 (enhancer of zeste 2 polycomb repressive complex 2 subunit)
- REG1CP (regenerating family member 1 gamma, pseudogene)
- ASRGL1 (asparaginase and isoaspartyl peptidase 1)
- C11orf71 (chromosome 11 open reading frame 71)
- CASP6 (caspase 6)
- COPS7A (COP9 signalosome subunit 7A)

Down-regulated or lower (41):
ZSCAN16 ZNF79 PCM1 HLA-DMA MARCKS CD33 RFX5 DNAH3 MAPKAPK2 BBS4 DAXX CDKN1C NGRN HSPA1A ZYX EGFR BCKDHB STAT5B CDK10 ECEL1 OXCT1 GPRASP3 CCL22 COPB2 SNHG20
BHLHE40 ERG BCAT1 LINC01565 ASGR1 CHN2 DCAF8 LSR CD164 ZSCAN12 POP4 B3GALT1 ZZEF1 ITCH DCTN1 CDC14B
